Gene list: BRD-K85402309_dovitinib_HCC515_24_h_1.11_um
Species: Homo sapiens
Database: Harmonizome dataset LINCS L1000 CMAP Signatures of Differentially Expressed Genes for Small Molecules
Set type: small molecule perturbation
Association: gene-small molecule associations by differential expression of gene following small molecule perturbation
Measurement: gene expression by L1000 assay

Increased expression (66):
- ASNS (asparagine synthetase (glutamine-hydrolyzing))
- FHL1 (four and a half LIM domains 1)
- AARS1 (alanyl-tRNA synthetase 1)
- MICAL2 (microtubule associated monooxygenase, calponin and LIM domain containing 2)
- CLIC3 (CLIC family member 3)
- NFATC3 (nuclear factor of activated T cells 3)
- GALC (galactosylceramidase)
- 1060P11.3
- IGLJ3 (immunoglobulin lambda joining 3)
- HERPUD1 (homocysteine inducible ER protein with ubiquitin like domain 1)
- SARS1 (seryl-tRNA synthetase 1)
- IGL (immunoglobulin lambda locus)
- EIF4EBP1 (eukaryotic translation initiation factor 4E binding protein 1)
- ZNF185 (zinc finger protein 185 with LIM domain)
- TXNIP (thioredoxin interacting protein)
- ADAM9 (ADAM metallopeptidase domain 9)
- TSC22D3 (TSC22 domain family member 3)
- DDIT3 (DNA damage inducible transcript 3)
- IGHM (immunoglobulin heavy constant mu)
- IGKV1-5 (immunoglobulin kappa variable 1-5)
- YARS1 (tyrosyl-tRNA synthetase 1)
- SAT1 (spermidine/spermine N1-acetyltransferase 1)
- SLC38A1 (solute carrier family 38 member 1)
- SLC7A11 (solute carrier family 7 member 11)
- FGG (fibrinogen gamma chain)
- RAB11FIP1 (RAB11 family interacting protein 1)
- FTH1 (ferritin heavy chain 1)
- SERINC3 (serine incorporator 3)
- SNHG32 (small nucleolar RNA host gene 32)
- SEL1L3 (SEL1L family member 3)
- GARS1 (glycyl-tRNA synthetase 1)
- ASS1 (argininosuccinate synthase 1)
- PYCR1 (pyrroline-5-carboxylate reductase 1)
- EPRS1 (glutamyl-prolyl-tRNA synthetase 1)
- FN1 (fibronectin 1)
- HOPX (HOP homeobox)
- CHAC1 (ChaC glutathione specific gamma-glutamylcyclotransferase 1)
- TCTA (T cell leukemia translocation altered)
- AMIGO2 (adhesion molecule with Ig like domain 2)
- MPO (myeloperoxidase)
- DLK1 (delta like non-canonical Notch ligand 1)
- ACTA1 (actin alpha 1, skeletal muscle)
- VDAC1 (voltage dependent anion channel 1)
- SHMT2 (serine hydroxymethyltransferase 2)
- PSAT1 (phosphoserine aminotransferase 1)
- IGKC (immunoglobulin kappa constant)
- IGLV2-23 (immunoglobulin lambda variable 2-23)
- CARS1 (cysteinyl-tRNA synthetase 1)
- NARS1 (asparaginyl-tRNA synthetase 1)
- IGKV4-1 (immunoglobulin kappa variable 4-1)
- IGHD (immunoglobulin heavy constant delta)
- CD52 (CD52 molecule)
- ARHGEF2 (Rho/Rac guanine nucleotide exchange factor 2)
- MTHFD2 (methylenetetrahydrofolate dehydrogenase (NADP+ dependent) 2, methenyltetrahydrofolate cyclohydrolase)
- SEC14L1 (SEC14 like lipid binding 1)
- S100P (S100 calcium binding protein P)
- XPOT (exportin for tRNA)
- ATF4 (activating transcription factor 4)
- ASMTL (acetylserotonin O-methyltransferase like)
- TRIB3 (tribbles pseudokinase 3)
- LDB3 (LIM domain binding 3)
- PHGDH (phosphoglycerate dehydrogenase)
- IGLV3-19 (immunoglobulin lambda variable 3-19)
- ADH1B (alcohol dehydrogenase 1B (class I), beta polypeptide)
- STC2 (stanniocalcin 2)
- PCK2 (phosphoenolpyruvate carboxykinase 2, mitochondrial)

Decreased expression (79):
ADD3 AFF1 ANP32E APOBEC3B AQP3 ARL4C ASPM AURKA BIRC5 BNIP3 BUB1 CCL2 CCNA2 CCNF CCP110 CDK1 CDKN2C CENPA CENPE CEP55 CHEK2 CSRP2 CXCL8 DBF4 DLGAP5
DNAJA1 DTL F2RL1 FABP5 FABP7 FGFR3 GATM GBP1 GJA1 GOLT1B H4C3 HELLS HILPDA HMMR ITPRID2 KIF11 KIF14 KIF15 KIF18B KIF20A KRT14 LEF1 MAD2L1 MCM4 MELK
MKI67 MMP12 NCAPG NDP NETO2 NUSAP1 P4HA1 PDE4B PGAM1 PON2 PRC1 PTMA RAD51AP1 RRM2 S100A2 SDC2 SMC4 SPDL1 SPON1 STMN1 STOM TIAM1 TMEM45A TNC TOP2A
TTK TUBB4B YKT6 ZWINT
